# CPC006 HT29 24H-quinacrine dihydrochloride dihydrate-10.0

Organism: Homo sapiens
Source: Enrichr library LINCS L1000 Chem Pert
Set type: genes differentially expressed after treatment with a drug or compound
Resource: https://clue.io/

Up-regulated or higher (223):
AASS, ABI2, ACAA2, AGER, ALG12, APOE, ARHGAP19, ARHGAP22, ARHGAP33, ATG3, ATOSB, ATP5MJ, ATP6V0A1, ATP8B2, ATXN2L, AVEN, BCL6, BCL7C, C11orf71, C2CD2L, CAPN10, CAST, CCDC59, CCKBR, CCL17,
CCND1, CCND2, CDC14A, CDK10, CEP76, CFAP68, CHD8, CHGA, CLTB, COCH, COLGALT2, COPS7B, COPZ1, COX7C, CPA1, CPA2, CPD, CUL4B, DCAF11, DDAH1, DDX31, DECR2, DICER1, DKFZP434A062, DNASE1L2,
DOCK6, DPT, DTX2, ECEL1, ECPAS, EI24, EN1, ENSA, EPHX2, FBXO24, FGA, FGFR3, FOXM1, GJB3, GRM1, GRM5, GTPBP8, HBB, HSPG2, HTR2C, HTR3A, HUNK, HUS1, IBTK, ICAM2,
ID4, IDH3A, IDH3B, IDH3G, IER3, IER3IP1, IFI44L, IFNA14, IFT81, IGFALS, IGFBP6, IL12A, IL16, IL22RA1, INF2, INPP5B, ITGA2B, ITGB2, ITGB4, ITIH4, ITPR1, JUN, KAT8, KCND3, KCNJ16,
KCNJ5, KCNMA1, KDM4A, KHDRBS1, KHDRBS2, KHSRP, KIF18B, KLHDC8A, KLHL20, KLHL26, KRT4, LAMA1, LAMP1, LDB1, LDLRAP1, LHCGR, LIG3, LIMCH1, LOC145678, MAB21L1, MAP2K2, MAP4K1, MAP4K5, MAPRE3, MEIS3P1,
MIA2, MRFAP1L1, MT1G, MTMR7, NABP1, NASP, NBR1, NCK1, NCR3, NEU2, NOS2, NOTCH2, NOX1, NPAS2, NPHP4, NPHS1, NPM1, NPTN, NPTX1, NR4A3, NRIP3, NRP1, NRSN2, ODR4, OGT,
P2RY2, P4HA2, PAGR1, PATJ, PAX4, PDK3, PDLIM4, PGGT1B, PGM5, PIGF, PIH1D1, PIK3C3, PITPNM1, PLCE1, PMM2, PNOC, PNP, POU3F2, PPFIBP2, PPIA, PRCP, PRDM5, PREP, PRKCI, PRPF18,
PRR14, PRR16, PSG3, PTMA, PTPN22, PTPRC, PTPRF, PWP1, RAB14, RAD50, RBCK1, RBM42, RENBP, RTN3, SIGLEC8, SRCAP, ST8SIA3, SULT1E1, SYNRG, SYT12, SYTL2, TAF1A, TALDO1, TANC2, TAX1BP1,
TBC1D1, TBX10, TCF12, TCF3, TCP10L3, TF, TG, TM9SF1, TMEM97, TMPRSS3, TP53AIP1, TRAM2, TRIM13, WDR59, WFDC8, WSB1, XK, ZBTB24, ZC3H7B, ZKSCAN4, ZNF10, ZNF132, ZNF329

Down-regulated or lower (198):
ABCA5, ABCA6, ACAT1, ACTL7A, ADAM28, ADAMTS2, ADGRB1, ADM, ADORA1, AKR1C1, AKR7A3, AKT3, ALAD, ALPK3, AMDHD2, ANKRD12, ANKRD55, ANPEP, ANXA5, AOPEP, APBB2, APEH, APOC2, ARHGAP25, ARIH2,
ARPC2, ARPP19, ARRB2, ASIC2, ASMT, ATP6V1D, ATXN7L1, B3GALT1, BABAM2, BAHD1, BCAT1, BCR, BFAR, BNC2, BTC, BTG2, BTG3, C2, CA14, CACNA1I, CACNB1, CACNB3, CALM1, CASKIN2, CCDC106,
CCDC33, CCHCR1, CCL18, CCL19, CCL5, CD81, CDHR1, CEBPE, CEP57, CEP83, CFLAR, CHD3, CHI3L1, CHIC2, CHRNA5, CIB2, CLN3, CLXN, CNOT4, COL8A1, COL9A2, COPS7A, COQ8A, COX15, CPNE1,
CPSF1, CRB1, CREB3L2, CREBBP, CRISP3, CRK, CROCC, CSN3, CSTF2T, CTNND1, CTRB2, CTSD, CYFIP2, CYP20A1, DAG1, DCLK2, DHRS2, DHTKD1, DKC1, DMAC2L, DNAI2, DNAJC2, DSP, DUS2, EED,
EEF1D, EFCAB14, EGFR, EHMT1, ELF5, ELK4, EP300, ERLIN1, ESR1, ESRRA, ESS2, EXOSC5, FASTKD2, FBXO11, FBXW4P1, FCAR, FDFT1, FFAR3, FGFR1, FGFR2, FKBP4, FOXO4, GABRA4, GADD45B, GAPDH,
GBX2, GDI2, GFER, GFPT1, GGCX, GGTLC2, GLUD2, GNPDA1, GPX1, GPX7, GRB10, GRIN2C, H3C11, H3C12, HADHB, HAND2, HCG4, HEBP1, HEG1, HFE, HLF, HLTF, HMG20B, HPRT1, HS3ST1,
HSD17B11, HSPB1, ICAM1, IL6, INPP1, IQGAP1, JADE2, JMJD6, KAT6A, KHDC4, KIF14, LHX1, LIPA, MAP2K5, MNAT1, MOK, MYRF, NALF2, NNT, NR1I2, NRAS, NUS1P3, PAK6, PCM1, PGRMC1,
PHKG2, PPP1R17, PRR15L, PSMD2, PSME2, RAC2, RALA, RBM6, RECK, RFX5, RPL39L, RPS6KA1, RTN2, SLC25A14, SLC25A5, SOX11, SQOR, STAT5B, TCERG1, TMCO1, TSPAN3, ZBTB3, ZMYM2
